Gene set: CPC003 HA1E 24H-solanine alpha-10.0
Species: Homo sapiens
Database: Enrichr library LINCS L1000 Chem Pert
Set type: genes differentially expressed after treatment with a drug or compound
Resource: https://clue.io/

Up-regulated or higher (90):
REEP4, IGFALS, MDN1, TAPBPL, ITGA2B, LMO4, ANK2, ZNF79, CXCL2, NPHS1, RNF167, ZBTB24, PMP22, NRIP3, ZNHIT6, YME1L1, SEC63, GUF1, ZNHIT2, NRXN2, ITPK1, TM9SF1, ARID4B, PSG3, MAPK14,
IGHMBP2, TLE4, TBC1D1, SIGLEC8, NR4A2, ZNHIT3, ITGB1BP1, IL16, MOG, SPICE1, ZKSCAN4, PTMA, BRD3OS, MARS1, TJAP1, ZXDC, IDS, KCNJ12, FASTKD5, CEP76, IMPG1, ZWINT, ACTL7A, ITPR1, TBX2,
IDUA, NPR2, DIPK2B, BICD2, KDM4A, KIF22, NPBWR2, H2BC8, MACO1, ZNF783, TRPM3, NR0B1, MAB21L1, ALG12, IPO7, PPP6R1, IL12A, SNX11, WDR7, ATN1, PATJ, NPAS2, NRIP2, CAD, ZXDB,
PDK3, ZNF787, PRPF18, UBR7, CASP1, FOXM1, NPM1, SYNRG, MPZL1, POU3F2, PLEKHH3, ATXN2L, DNMT1, COCH, IREB2

Down-regulated or lower (36):
ANKRD36BP2, ATG3, ATP4A, BABAM2, BAX, C6orf62, CACNB1, CCL18, CDK5RAP3, CEP97, CHL1, CREBBP, CRYZ, CSH1, CSTF1, CTNND1, DHRS2, DNAJC22, DNAL4, DNPH1, EBF2, EML3, EP300, HADHB, KNOP1,
NALF2, NOP14-AS1, PGRMC1, PRB1, PVRIG, QTGAL, SLC25A16, SLC35F6, SLC38A6, SRPK3, TSPAN3
